Gene list: HIPK2
Species: Homo sapiens
Database: Harmonizome dataset CM4AI KOLF21J CRISPRi Gene Perturbation Atlas
Description: homeodomain interacting protein kinase 2. This gene encodes a conserved serine/threonine kinase that is a member of the homeodomain-interacting protein kinase family. The encoded protein interacts with homeodomain transcription factors and many other transcription factors such as p53, and can function as both a corepressor and a coactivator depending on the transcription factor and its subcellular localization. Multiple transcript variants encoding different isoforms have been found for this gene. [provided by RefSeq, Nov 2011] (NCBI Entrez Gene Database, 28996)
Set type: gene perturbation
Association: gene-gene perturbation associations by differential expression of gene A following perturbation of gene B
Measurement: gene expression by RNA-seq

Increased expression (244):
HHEX, PLIN1, CYP2E1, HORMAD2, PGBDF, ADTRP, SH2D7, TMEM191C, KCNJ8, KCNJ5, KLRK1, DUXB, SLC6A4, FFAR2, NCBP2L, CFHR3, XPNPEP2, HMGCLL1, ENPP6, LY86, LRRD1, ASB15, ASB12, DIRAS2, TNFSF13,
VCX, CPLX3, OVCH2, SPACA5, HES2, FAM9B, CYP4A22, ALDH8A1, CCDC87, LGALS9, BHMT2, OXT, C19orf67, GPR21, SLC9C2, UNC45B, GNAT3, TDRD9, KIF2B, PNOC, PTK6, PITX3, OR9H1, NSG2, TTLL13,
TLE7, EIF2S3B, GBP4, CAPN9, SIM1, C1QTNF9B, TMPRSS7, G6PC1, SPATA46, CFAP206, SPATA31G1, DRC5, OR56B2, DNAAF19, TEX53, EXOC1L, NOTCH2NLB, SERTM2, LY6L, PROC, MYPN, TTR, LRIT3, OR2AT4, COXFA4L2,
BBS5, OR7C1, VSX2, PRB2, PCDHA2, LIPK, MIP, C1QL2, C1QTNF8, GPR37L1, SLC22A8, CNGA4, HNF1A, GPR132, OOSP1, S100B, EXOC3L1, RASAL3, PTTG2, TCP11X2, PCDHGB2, PGR, NT5C1A, CCL27, GNA15,
ABCG8, SRRM5, VAV1, VAX2, BCL2L15, GFY, KIF4B, CYBB, ALDH3A1, GNG8, GABRD, TMPPE, KRT15, ERICH3, NTN5, KAZALD1, EGR2, RGCC, FAM177B, SERINC4, SLC11A1, ISL2, ANP32D, SPEM1, RNASE11,
EFCAB9, B4GALNT2, PLA2G12B, TPPP2, KLHL1, ARR3, LCN1, TBX1, IHH, ECM1, AMER3, STRC, XCR1, NELL1, IFNK, SLCO1C1, HTR4, NLRP3, PTPN7, OR51I2, GOLGA8R, ITGA8, CFI, ASCL1, ASCL3,
POPDC2, IL17B, FOXS1, LANCL3, LRRC38, SYT5, CNR2, KCNA7, ABCD2, KCNA1, WNT2, ADGRF5, SERPINB3, ERVV-2, ESPNL, MAPK15, ANKRD65, PLEKHF2, RELL2, GATAD2B, KCNMA1, GNA12, TMEM187, PRAM1, FGF9,
TMEM100, HEPHL1, S100A2, DNAJC9, TOR4A, DNAJC12, LOC124904542, PHYKPL, TTN, SEMA6A, TMEM91, DPEP1, ANKS6, DIDO1, GLS, RBP7, PHAF1, ADGRL3, CARD14, ZNF860, OSBPL10, MECP2, MTNR1B, P2RY8, ASAH2,
CPB1, ING3, PRRT3, BCL6, CD8A, FNDC3A, COL4A4, IGF2BP2, LOC122539214, BHLHE40, WDR70, SPIB, NPHP4, ZNF816, CYP27A1, ICE2, PTPRG, PA2G4, PAK5, YPEL5, PCDH11X, CHRNB1, PGK1, CRIM1, MARCHF3,
TBX22, RBM20, GALNTL6, UTP3, LRRC45, SOX13, TMLHE, SCN5A, TROAP, SSTR2, FAM169A, ASCC3, AP1G2, NSD1, INO80D, SOCS4, MGAT4C, SKIC8, SLC9A2

Decreased expression (125):
- SCIMP (SLP adaptor and CSK interacting membrane protein)
- CD79B (CD79b molecule)
- NOXA1 (NADPH oxidase activator 1)
- ZNF501 (zinc finger protein 501)
- GUCY2F (guanylate cyclase 2F, retinal)
- RPL3L (ribosomal protein L3 like)
- PROK2 (prokineticin 2)
- ZNF524 (zinc finger protein 524)
- PKHD1L1 (PKHD1 like 1)
- STKLD1 (serine/threonine kinase like domain containing 1)
- HPCAL4 (hippocalcin like 4)
- TDRD10 (tudor domain containing 10)
- HES4 (hes family bHLH transcription factor 4)
- EBF3 (EBF transcription factor 3)
- TMEM171 (transmembrane protein 171)
- SLC39A5 (solute carrier family 39 member 5)
- CPB2 (carboxypeptidase B2)
- GMNC (geminin coiled-coil domain containing)
- CYP26A1 (cytochrome P450 family 26 subfamily A member 1)
- GYS2 (glycogen synthase 2)
- KRTAP13-4 (keratin associated protein 13-4)
- GJA9 (gap junction protein alpha 9)
- HSD17B8 (hydroxysteroid 17-beta dehydrogenase 8)
- LOC114841035 (uncharacterized LOC114841035)
- DND1 (DND microRNA-mediated repression inhibitor 1)
- SLC2A9 (solute carrier family 2 member 9)
- RIN1 (Ras and Rab interactor 1)
- FAM178B (family with sequence similarity 178 member B)
- AQP4 (aquaporin 4)
- PTPRN (protein tyrosine phosphatase receptor type N)
- ALKAL1 (ALK and LTK ligand 1)
- UBE2L5 (ubiquitin conjugating enzyme E2 L5)
- PCDHB12 (protocadherin beta 12)
- CLDN5 (claudin 5)
- ZNF70 (zinc finger protein 70)
- FAM194C (family with sequence similarity 194 member C)
- CCDC63 (coiled-coil domain containing 63)
- RYK (receptor like tyrosine kinase)
- PSMB10 (proteasome 20S subunit beta 10)
- C8orf88 (chromosome 8 open reading frame 88)
- KDM1A (lysine demethylase 1A)
- TMEM203 (transmembrane protein 203)
- DEF6 (DEF6 guanine nucleotide exchange factor)
- HELZ2 (helicase with zinc finger 2)
- PNPLA7 (patatin like domain 7, lysophospholipase)
- TXLNB (taxilin beta)
- RAE1 (ribonucleic acid export 1)
- SRGAP1 (SLIT-ROBO Rho GTPase activating protein 1)
- THEM6 (thioesterase superfamily member 6)
- MAGEA4 (MAGE family member A4)
- ARL8A (ARF like GTPase 8A)
- PIKFYVE (phosphoinositide kinase, FYVE-type zinc finger containing)
- TUBA8 (tubulin alpha 8)
- RNF41 (ring finger protein 41)
- MORC3 (MORC family CW-type zinc finger 3)
- HIPK2 (homeodomain interacting protein kinase 2)
- SRSF4 (serine and arginine rich splicing factor 4)
- SBNO1 (strawberry notch homolog 1)
- HMGB1 (high mobility group box 1)
- FTL (ferritin light chain)
- ANKHD1 (ankyrin repeat and KH domain containing 1)
- DCUN1D5 (defective in cullin neddylation 1 domain containing 5)
- MKX (mohawk homeobox)
- DYNLT1 (dynein light chain Tctex-type 1)
- NDUFAF5 (NADH:ubiquinone oxidoreductase complex assembly factor 5)
- CLK1 (CDC like kinase 1)
- EPHA10 (EPH receptor A10)
- ZNF446 (zinc finger protein 446)
- PER2 (period circadian regulator 2)
- GOLGA2 (golgin A2)
- RALGDS (ral guanine nucleotide dissociation stimulator)
- RREB1 (ras responsive element binding protein 1)
- RAVER1 (ribonucleoprotein, PTB binding 1)
- SUFU (SUFU negative regulator of hedgehog signaling)
- HBQ1 (hemoglobin subunit theta 1)
- PEX13 (peroxisomal biogenesis factor 13)
- PCDHA13 (protocadherin alpha 13)
- H3C13 (H3 clustered histone 13)
- CHCT1 (CHD1 helical C-terminal domain containing 1)
- RGPD6 (RANBP2 like and GRIP domain containing 6)
- ADGRA2 (adhesion G protein-coupled receptor A2)
- GABRA2 (gamma-aminobutyric acid type A receptor subunit alpha2)
- MADCAM1 (mucosal vascular addressin cell adhesion molecule 1)
- TRIM23 (tripartite motif containing 23)
- ZMYM4 (zinc finger MYM-type containing 4)
- ARHGAP4 (Rho GTPase activating protein 4)
- COPS8 (COP9 signalosome subunit 8)
- TNFRSF12A (TNF receptor superfamily member 12A)
- KATNBL1 (katanin regulatory subunit B1 like 1)
- CACTIN (cactin, spliceosome C complex subunit)
- PROCR (protein C receptor)
- TOR1AIP2 (torsin 1A interacting protein 2)
- GDPD2 (glycerophosphodiester phosphodiesterase domain containing 2)
- ONECUT2 (one cut homeobox 2)
- CMKLR1 (chemerin chemokine-like receptor 1)
- SLC14A1 (solute carrier family 14 member 1 (Kidd blood group))
- SGTA (small glutamine rich tetratricopeptide repeat co-chaperone alpha)
- ESRRA (estrogen related receptor alpha)
- ATP13A1 (ATPase 13A1)
- GGA2 (golgi associated, gamma adaptin ear containing, ARF binding protein 2)
- ZNF689 (zinc finger protein 689)
- HK2 (hexokinase 2)
- FDX2 (ferredoxin 2)
- KLHDC3 (kelch domain containing 3)
- ZFAT (zinc finger and AT-hook domain containing)
- SPTAN1 (spectrin alpha, non-erythrocytic 1)
- CHTF18 (chromosome transmission fidelity factor 18)
- INTS8 (integrator complex subunit 8)
- MORC2 (MORC family CW-type zinc finger 2)
- STK32C (serine/threonine kinase 32C)
- JUND (JunD proto-oncogene, AP-1 transcription factor subunit)
- ROMO1 (reactive oxygen species modulator 1)
- PKN2 (protein kinase N2)
- ZBTB8A (zinc finger and BTB domain containing 8A)
- MAPK1 (mitogen-activated protein kinase 1)
- PLIN5 (perilipin 5)
- CLPP (caseinolytic mitochondrial matrix peptidase proteolytic subunit)
- OTUD7B (OTU deubiquitinase 7B)
- MSL1 (MSL complex subunit 1)
- TRIM58 (tripartite motif containing 58)
- COMMD7 (COMM domain containing 7)
- NOXRED1 (NADP dependent oxidoreductase domain containing 1)
- PLEKHG6 (pleckstrin homology and RhoGEF domain containing G6)
- MRPS7 (mitochondrial ribosomal protein S7)
- FAM219A (family with sequence similarity 219 member A)
